MCF7 GLESATINIB(MGCD265) 10UM 24H
Homo sapiens, Enrichr library Sciplex Drug Perturbation Signatures 2025

Set type: genes differentially expressed after treatment with a drug or compound
Resource: https://jaspar.elixir.no/

Up-regulated or higher (499):
AAK1, AARS1, ABCA5, ABCC3, ABHD18, ABHD2, ABI1, ABL2, ACACA, ACSL3, ACTR10, ADCY9, ADGRG6, ADGRV1, AFF1, AKAP9, ALCAM, AMBRA1, ANKRD36C, AP2A2, AP3B1, AP4E1, APOLD1, APP, APPBP2,
APPL2, ARB2A, ARFGEF3, ARHGAP21, ARID4A, ARIH1, ARSG, ASCC3, ATF7IP, ATG10, ATP8B1, ATRNL1, ATXN1, ATXN2, ATXN3, BAZ2B, BCAS1, BCAS3, BCAS4, BLVRB, BOD1L1, BRWD1, BTG1, CARMIL1, CAV1,
CCDC146, CCDC148, CCDC170, CCDC7, CCDC88C, CCND3, CCSER1, CD9, CDK19, CDKAL1, CELF1, CELSR2, CEP350, CERS2, CERS4, CFAP161, CFDP1, CHDH, CKAP4, CKAP5, CLDN3, CLDN4, CLDN7, CLTA, CLU,
CNBP, CNKSR3, CNOT2, CNOT6L, COA1, COG7, COMMD10, COP1, COPB2, COX5B, CRACD, CRADD, CREBRF, CSNK1G3, CUEDC1, CUTA, CYB561, DCAF10, DCAF6, DCAF7, DCDC2, DENND1A, DENND1B, DENND4A, DENND4C,
DEPTOR, DIP2B, DIP2C, DMGDH, DMXL1, DNAJB6, DNAJC10, DNM1, DOP1A, DRAM1, DSCAM, DST, DTNA, EEF1A2, EIF4G3, ELF2, ELF3, EMC4, ENSA, EPHA6, EPN2, ERBB3, ERC2, ETFA, EXOC3,
EXOC4, FAM107B, FAM168B, FANCC, FARS2, FASN, FBXO42, FDFT1, FGD4, FGF13, FHIT, FNBP4, FNIP1, FOXK2, FOXO3, FOXP1, FRA10AC1, FTH1, FTL, FXYD3, GAB2, GALNT15, GALNT3, GAPVD1, GAREM1,
GART, GCLC, GDE1, GDF15, GDNF, GINM1, GLCCI1, GLO1, GNGT1, GOLGA8B, GPR137C, GRINA, H2AC6, H2BC5, HBP1, HECTD4, HERC1, HERC4, HEXA, HHAT, HIVEP3, HNMT, HSF1, HSPB1, ICA1,
IGBP1, IGF1R, IGF2R, IMMP2L, INHBA, ITGB5, JMJD1C, KAZN, KDM1A, KDM4C, KDM5A, KDM5B, KIAA0319L, KIF16B, KLHL22, KLHL24, KLHL36, KMT2E, KPNA1, KPNA6, KRT18, LAMP1, LARGE1, LARP4, LGALS3,
LLGL2, LMAN1, LMTK2, LOC112694756, LPCAT1, LPGAT1, LPP, LRBA, LRMDA, LRP11, LTBR, LURAP1L, LYPD6B, LYPLAL1, MACROD2, MAN1A1, MAP3K3, MAP7, MARF1, MAVS, MB21D2, MBD5, MBNL2, MBOAT2, MCCC1,
MDK, MDM2, METTL8, MIA3, MICU1, MIPOL1, MLPH, MPG, MPHOSPH9, MRNIP, MRRF, MRTFB, MTCL2, MTHFD1L, MTUS1, MUC1, MYLIP, MYO15B, MYO1B, MYOF, N4BP2L2, NAA50, NAV1, NBEA, NCOA2,
NCOA6, NDUFAF6, NEDD4L, NEK7, NELFA, NFATC2IP, NFE2L1, NINJ1, NINL, NMD3, NPC1, NPC2, NPM1, NPY1R, NQO1, NR1D2, NR6A1, NT5C2, NTN1, NUFIP2, NXNL2, OLA1, OSBPL1A, PACS2, PAFAH1B1,
PAN3, PARD6B, PATJ, PAWR, PCBP2, PCDHB16, PCED1B, PCM1, PCNX1, PDE7A, PDE8A, PDSS2, PER3, PFKFB3, PHACTR2, PHF21A, PHF3, PHKB, PIK3CB, PIP4K2A, PKN1, PKN2, PKP4, PLEKHA1, PLEKHA6,
PNISR, POC1B, PPM1D, PPM1H, PPP1R13B, PREX1, PRKAR1A, PRKCH, PRKG1, PRPSAP1, PRSS8, PRXL2A, PSD3, PTK2, PTPN21, PTPRF, PTPRJ, PTTG1IP, QPRT, R3HCC1L, RAB11FIP1, RAB29, RAB3GAP1, RABEP1, RAD21,
RAD51B, RALA, RALGAPA1, RALGPS1, RANBP9, RAPGEF1, RB1, RB1CC1, RBL2, REST, REV3L, RGS17, RICTOR, RIN2, RIPOR3, RNASE1, RNF115, RNF130, RNF43, RPL14, RPL15, RPL21, RPL27A, RPL34, RPL7L1,
RPS11, RPS13, RPS15A, RPS16, RPS17, RPS21, RPS27, RPS9, RSBN1L, RSRC1, RUFY2, SAMD12, SAMD4A, SARS2, SASH1, SCD, SDC4, SDCCAG8, SEC61A1, SENP7, SESTD1, SETD5, SFTPA2, SGMS1, SHROOM3,
SLC17A5, SLC25A13, SLC25A24, SLC25A29, SLC30A6, SLC35E3, SLC35F5, SLC38A2, SLC39A11, SLC3A2, SLC67A1, SLC9A7, SMAD2, SMAD3, SMARCC2, SND1, SNX14, SNX2, SOS2, SPAG9, SPG7, SPNS1, SPPL3, SPTSSB, SQSTM1,
SSBP2, ST6GALNAC2, ST8SIA6, STARD13, STC2, STK38, STK4, STOM, SULF1, SUMO2, SVIL, SYNRG, SYPL1, SYTL1, SYTL4, TACC2, TAOK1, TBC1D5, TBC1D9, TBL1X, TCF12, TDRKH, THRB, TLK2, TM7SF3,
TM9SF4, TMCC1, TMED4, TMEM117, TMEM135, TMEM154, TMEM192, TMEM267, TMEM59, TNRC6A, TNS3, TOP2A, TOP6BL, TPCN1, TRAM1, TRIB3, TRIM66, TRIO, TRIQK, TSEN2, TSPAN13, TSPAN15, TTC17, TTC28, TXNIP,
UBE2E1, UBE2E2, UBE2H, UBE3D, UBE4B, UBR5, UIMC1, UPK2, URI1, USP22, USP32, USP34, USP48, USP54, USP9X, UST, VGLL4, VPS13C, VRK2, WDPCP, WIPF1, WSB1, WWC3, WWOX, WWP1,
XBP1, XPR1, XRN1, YARS1, YME1L1, ZBTB20, ZC3H4, ZC3H6, ZDHHC7, ZDHHC9, ZFAND3, ZFP36L1, ZHX2, ZKSCAN1, ZMYM5, ZNF217, ZNF292, ZNF33A, ZNF37A, ZNF680, ZNF782, ZNF804B, ZNFX1, ZNRF1

Down-regulated or lower (498):
CCT3, ATP2A2, PRKCA, MED13L, ATP5MF, TRAPPC9, MAST2, JPT1, VPS53, ST8SIA4, PTGES3, CD81, POLDIP3, MAST4, HM13, GAPDH, NUDC, RPSA, DLC1, TMEM120B, RPL32, EEA1, SNX3, COPE, RAB33B,
HNRNPH1, ARHGEF10L, TUBA1B, SLC7A2, KDM2A, ATXN7L1, USP37, GATAD2A, HDLBP, EARS2, SLC23A1, ZMYND8, CALR, HSP90AB1, NECTIN2, MARK3, CLSTN2, MKI67, AHCTF1, PPIB, MCM6, FBXO11, EIF5AL1, KMT2C, ARID1A,
BPTF, SLC25A21, SLC12A2, EIF2S1, PIEZO1, RBM39, PPM1E, TULP4, ELOF1, SECISBP2L, CTNND2, TUBD1, EPHA4, ASAP1, PRKCE, ADAR, CXXC5, NHERF1, TUFM, RABEP2, KRT19, RNF216, JARID2, PPP1CA, EIF4E2,
TTC19, C1QBP, NAA15, PBX3, HELZ2, TMEM164, MAZ, NRP1, DIAPH1, BRIP1, RAB10, VASP, VPS72, BCL2, ATP2B1, ARHGDIA, COX6C, LRP1B, EVL, UGGT2, CSDE1, ZNF638, RPS6, UBE2K, SLC38A10,
PA2G4, RFWD3, TACC1, APBB2, SLC39A6, ARHGAP24, SDK1, LY6E, TTC7A, SMC4, PPP2R5E, APRT, UBL3, EVI5, ARMC9, NRIP1, SPIDR, AGO2, VAV2, P4HB, PARD3, OGA, TRPS1, MTSS1, ACAP2,
SIPA1L1, PTPRA, PLK2, MRPL13, WDR62, DMXL2, LRP10, MUC16, PKM, ASPM, ZNF106, GPS2, MTHFD1, SLC52A2, DNAJC7, REEP5, H3-3B, TPM4, SYNGR2, TPI1, HELLS, SHISA9, KDELR2, PCBP3, TIAL1,
ATP2A3, TRERF1, CBFA2T3, TLE1, RPL6, TMOD3, RPL3, CAMK1D, LONRF2, ARTN, TPM3, FZR1, BRD4, FAM222B, PRKDC, ADAMTS19, COBLL1, SCUBE2, GALNT10, AHSA1, PHACTR4, SMARCA4, PITPNC1, FUT8, UBE4A,
TMED10, GFRA1, SKIL, SRMS, TANC2, MAP3K20, BCAS2, STRBP, PFN1, DOCK1, CBX5, DSPP, STK24, TCF7L2, PCNT, ANKS1B, KCNK6, ANKS1A, PPP6R3, COL4A5, THADA, CLIC4, EMP2, TET2, KNTC1,
FLNA, ARID5B, NEDD8, UBE2Z, RPL5, IFI27, RPL11, GALNT2, TMEM64, NOLC1, CHURC1, RTF2, AMZ1, SPOPL, RPL19, VAPB, ARL15, NECAB1, CCT7, RASAL2, LSM14A, NME1, BTBD2, GPSM2, ARPC2,
NUP155, EEF1B2, B4GALT1, TOGARAM1, VPS13B, CAP1, AP2M1, GREB1L, GATA3, RPLP1, RAB31, STAT1, COX8A, SLC24A3, EIF3I, UVRAG, G6PC3, IVD, XXYLT1, PFKP, PCNX2, MGA, PCSK6, DIAPH3, TRIM33,
DHX9, PUS7, CAMTA1, MGMT, MRFAP1, NCOR2, SIN3A, FAF1, MCM4, CALCR, SYTL2, HNRNPU, ATP1A4, PTRH2, MYB, KRT8, PCDH7, TRIM28, ABL1, POTEF, CSE1L, SEPTIN9, TUG1, EIF3B, UBB,
RPS3, PRKCSH, SSR4, BDP1, IFI6, HDGF, BICD1, MAGI3, TOP1, ENO1, SMYD3, CSNK1A1, DHX40, NR2F2, MYO1E, PSMA7, S100A10, RMND1, ADIPOR2, INPP4B, SDHB, SIDT1, ACTN1, YWHAB, PTEN,
SCAI, MSH3, AKAP13, UBL4A, LDOC1, SF3B3, THBS1, ERBB4, BZW2, GALNT6, HSPA8, RASSF8, PSMD1, ANAPC5, RNASE12, ZFP36L2, RPLP2, RALGAPA2, ESR1, MRTFA, SPTBN1, CAMKMT, RPN1, UBAP2L, THOC7,
TIAM1, BSG, GSPT1, CYRIB, DRC8, EEF2, SET, ATP9A, ATXN7L3B, SIPA1L3, PLXDC2, SPTBN2, LGALS3BP, RSL1D1, OSBPL10, CMSS1, TFF1, ATRX, CREBBP, SEMA3C, MED13, FAM168A, TMEM150C, RPL35, MAP4,
HECW2, EPHA7, PHF14, RTN4, GNAS, KPNB1, MACF1, PEBP1, SYT12, SAMD1, BRCA1, JUP, WARS1, PPFIA1, ARHGAP10, IREB2, VTA1, DPP8, CANX, VCP, HS3ST3A1, RALGPS2, PMEPA1, CYBA, DAD1,
GSE1, QSER1, PPP3CA, HIF1A, RGS3, PRICKLE2, ACTN4, RAD9A, CAPZA1, PSMB4, CTNNB1, TYW1, SELENOS, EEIG2, AGR2, HS6ST3, TAF4, MYL6, HIPK2, PLXNA4, FRMD5, SLX4IP, BRK1, EIF4G1, PDS5A,
ABTB2, EIF3E, LTBP1, GTF3C2, THSD4, YWHAE, BAZ1A, CHLSN, TK1, TAF15, KCMF1, SERPINA3, CASK, SKA2, TRAF3, CPA6, ZNF451, SNRPD2, GOLGA3, RHPN2, SLCO3A1, SETD2, CRYBG1, DNM1L, HSP90AA1,
GNB2, RAD23A, CALM1, SERBP1, RASGRP1, KIF5B, GPC6, IQGAP1, SNX8, DDAH1, LMBR1, SULF2, LRIF1, GREB1, RANBP17, CALM2, SLC9A1, KAT6B, SPPL2A, TOM1L2, DOCK5, ATAD2, KYNU, NELFCD, BASP1,
DAAM1, AK1, EIF5, GTPBP4, TCF25, TRIM62, PSMD6, PTPRG, NCOA3, RPS6KB1, PRKAR1B, KIF13A, NPAS3, PBRM1, RMDN3, UCP2, HADHA, CTSD, TJP1, DHTKD1, DAZAP2, TRIR, MED12, DNAJC1, ZC3H14,
GRB2, TET3, FGF12, PHTF1, YWHAZ, SON, COX4I1, SGCG, DNM2, CUX1, DLG5, ETF1, SLC4A7, SLC38A1, TPR, CLTC, CHD4, MALRD1, NIN, PTGES2, HACD2, BMP7, PRKRIP1
